Set: LJP006 HCC515 24H-radicicol-3.33
Species: Homo sapiens
Database: Enrichr library LINCS L1000 Chem Pert
Set type: genes differentially expressed after treatment with a drug or compound
Resource: https://clue.io/

Up-regulated or higher (79):
ABHD4, AHSA1, AKAP8L, AKR1B10, AKR1C1, AKR1C2, ALDH3A1, ANGPT1, AQP1, ASPN, ASS1, BAG3, CA12, CA2, CCNA1, CDK19, CES1, CLEC3B, COL5A2, CRELD2, CRYAB, CTH, DKK1, DNAJB1, EFEMP1,
EPHA3, FTH1, FXR1, GCLM, GLUL, GPC3, GPX3, H2AC6, HEY1, HMOX1, HSPA1A, HSPA6, HSPD1, HSPH1, ITGBL1, KL, KRT13, KRT4, LPL, MACIR, MAL, ME1, MFAP5, MYBPC1, MYL9,
NEBL, NKX3-1, NOTCH3, NQO1, ODC1, P4HA2, PCDH9, PIK3R3, PIR, PPBP, PRELP, PTX3, RCN1, RGS2, S100A8, S100P, SAT1, SLC11A2, SLIT2, SPR, SRP19, TAGLN, THBS4, TIMP3, TNNC1,
TOR1A, UCHL1, USP14, VAV3

Down-regulated or lower (98):
- ANKRD10 (ankyrin repeat domain 10)
- ARL4C (ARF like GTPase 4C)
- ASRGL1 (asparaginase and isoaspartyl peptidase 1)
- BHLHE40 (basic helix-loop-helix family member e40)
- BRCA1 (BRCA1 DNA repair associated)
- BTBD3 (BTB domain containing 3)
- CALML5 (calmodulin like 5)
- CAPN1 (calpain 1)
- CCL2 (C-C motif chemokine ligand 2)
- CD200 (CD200 molecule)
- CD24 (CD24 molecule)
- CDC7 (cell division cycle 7)
- CDCA4 (cell division cycle associated 4)
- CDK2 (cyclin dependent kinase 2)
- CDKN1A (cyclin dependent kinase inhibitor 1A)
- CDT1 (chromatin licensing and DNA replication factor 1)
- CELF2 (CUGBP Elav-like family member 2)
- CENPU (centromere protein U)
- CHGB (chromogranin B)
- CKLF (chemokine like factor)
- DPYD (dihydropyrimidine dehydrogenase)
- DPYSL2 (dihydropyrimidinase like 2)
- DTL (denticleless E3 ubiquitin protein ligase adapter)
- DUSP4 (dual specificity phosphatase 4)
- DUSP6 (dual specificity phosphatase 6)
- EFHD2 (EF-hand domain family member D2)
- EGR3 (early growth response 3)
- ELK3 (ETS transcription factor ELK3)
- ENO2 (enolase 2)
- ENPP2 (ectonucleotide pyrophosphatase/phosphodiesterase 2)
- EPHB2 (EPH receptor B2)
- ETS2 (ETS proto-oncogene 2, transcription factor)
- FABP5 (fatty acid binding protein 5)
- FEN1 (flap structure-specific endonuclease 1)
- FXYD6 (FXYD domain containing ion transport regulator 6)
- GATA2 (GATA binding protein 2)
- GINS1 (GINS complex subunit 1)
- GINS2 (GINS complex subunit 2)
- H1-0 (H1.0 linker histone)
- HELLS (helicase, lymphoid specific)
- HES1 (hes family bHLH transcription factor 1)
- HNMT (histamine N-methyltransferase)
- ID2 (inhibitor of DNA binding 2)
- IER3 (immediate early response 3)
- IFI16 (interferon gamma inducible protein 16)
- IFITM1 (interferon induced transmembrane protein 1)
- IFITM3 (interferon induced transmembrane protein 3)
- IL17RB (interleukin 17 receptor B)
- JUN (Jun proto-oncogene, AP-1 transcription factor subunit)
- LIF (LIF interleukin 6 family cytokine)
- LIG1 (DNA ligase 1)
- MCM10 (minichromosome maintenance 10 replication initiation factor)
- MCM2 (minichromosome maintenance complex component 2)
- MCM3 (minichromosome maintenance complex component 3)
- MCM4 (minichromosome maintenance complex component 4)
- MCM5 (minichromosome maintenance complex component 5)
- MCM6 (minichromosome maintenance complex component 6)
- MUC1 (mucin 1, cell surface associated)
- MYBL2 (MYB proto-oncogene like 2)
- MYC (MYC proto-oncogene, bHLH transcription factor)
- NPIPB3 (nuclear pore complex interacting protein family member B3)
- OSBPL10 (oxysterol binding protein like 10)
- PAQR4 (progestin and adipoQ receptor family member 4)
- PCNA (proliferating cell nuclear antigen)
- PCSK1 (proprotein convertase subtilisin/kexin type 1)
- PFKP (phosphofructokinase, platelet)
- PLAT (plasminogen activator, tissue type)
- PLCB3 (phospholipase C beta 3)
- PLPP2 (phospholipid phosphatase 2)
- PNMA2 (PNMA family member 2)
- POLE2 (DNA polymerase epsilon 2, accessory subunit)
- PPP1R14B (protein phosphatase 1 regulatory inhibitor subunit 14B)
- PRIM1 (DNA primase subunit 1)
- PRSS3 (serine protease 3)
- QPCT (glutaminyl-peptide cyclotransferase)
- RAB31 (RAB31, member RAS oncogene family)
- RFC2 (replication factor C subunit 2)
- RPS6KA1 (ribosomal protein S6 kinase A1)
- RRM2 (ribonucleotide reductase regulatory subunit M2)
- RUBCNL (rubicon like autophagy enhancer)
- SERPINA1 (serpin family A member 1)
- SMAD7 (SMAD family member 7)
- SORL1 (sortilin related receptor 1)
- SPON1 (spondin 1)
- TFPI (tissue factor pathway inhibitor)
- TGFBI (transforming growth factor beta induced)
- TIAM1 (TIAM Rac1 associated GEF 1)
- TLCD3A (TLC domain containing 3A)
- TMEM106C (transmembrane protein 106C)
- TNC (tenascin C)
- TPSB2 (tryptase beta 2)
- TSPAN12 (tetraspanin 12)
- TYMS (thymidylate synthetase)
- UBR7 (ubiquitin protein ligase E3 component n-recognin 7)
- USP1 (ubiquitin specific peptidase 1)
- VDR (vitamin D receptor)
- WSB2 (WD repeat and SOCS box containing 2)
- ZWINT (ZW10 interacting kinetochore protein)
